Screen: Cell-essential genes in JHH-4
Species: Homo sapiens
Database: BioGRID ORCS
Description: To identify gene hits at an FDR < 0.05, ORCS estimated FDRs for the CERES Avana dataset using customized gold-standard positive and negative sets of genes. The custom positive set included genes essential in at least 90% of cell lines in both the CERES Avana dataset (PMID:29083409) and the 10 lines included in Bertomeu et al. (PMID:29038160). The custom negative set included genes essential in zero cell lines from one of the two datasets and in <=10% of the other dataset.
Cells: JHH-4 (Hepatoma Cell Line)
Setup: Timecourse, 21 Days
Phenotype: cell proliferation
Library: Avana (CRISPRn, knockout, Cas9)
Format: Pool, negative selection
Genes scored: 17670
Analysis: CERES
Hit criterion: Score.2 (FDR) < 0.05
Study: Meyers RM (2017), PMID 29083409

Hits (1938):
RAN, POLR2L, PSMA1, SNRPD1, VCP, PSMD7, PSMA3, ATP6V1B2, EIF2S1, WEE1, EEF2, POLE2, PRPF19, PSMA6, DBR1, SARS1, CCT3, ATP6V1F, TXNL4A, FARSB, BUB3, SNRPF, PSMD6, POLR1C, RRM2,
SNRNP200, TBC1D3C, RUVBL1, BRF2, RACK1, RPS6, GINS2, AARS1, RPS20, CDC45, ATP6V0C, ANKLE2, PSMB3, RBM22, DDX47, DDB1, DPAGT1, POLR3A, LSM2, KIF11, PUF60, PSMA4, SRSF7, ESPL1, SF3A1,
YARS1, FAU, ZMAT2, MED11, HNRNPK, PSMD14, SF1, CDC16, COPB2, SMU1, CDC123, SNRPA1, BUD23, DNAJC17, RPL37, XAB2, RPA1, SPC24, UTP4, SYS1, PHF5A, NEDD8, PSMA5, PRELID1, PSMG4,
POLR2I, TIMELESS, TUBB, MASTL, PAFAH1B1, DYNLRB1, DAD1, ETF1, COPB1, DHX37, HAUS1, CHAF1B, RPL12, RNGTT, CDC23, WDR43, COPA, RPL24, VPS25, ATP6V1A, CCT4, POLR3K, DTL, POLR2J, SS18L2,
DONSON, PSMB5, RSL24D1, CDK1, PRPF8, NCBP2, GPN1, SNRPE, RPL18, TARS1, OSGEP, MED30, PCNA, RNPC3, ANAPC2, RPS11, NEDD1, CKAP5, SRSF2, GUK1, SNRNP25, SFPQ, PLK1, XPO1, COPS6,
MED8, KPNB1, ATP1A1, ALG11, LRR1, BUD31, SNRNP35, POLR3B, RPL4, INTS6, CTCF, SBDS, DTYMK, DDX41, KIF23, TXN, ARL2, ANAPC11, TOP2A, TRAPPC3, NUP93, DDX49, RPL23, NUF2, PSMB6,
SF3B5, UBL5, NARS1, ATP6V0B, YJU2, PCBP2, RPL3, EIF5, INTS11, RABGGTB, CCNA2, POLR2E, NCAPG, SMC2, HSPA9, MTBP, POLE, RPS29, UBR4, PSMB4, U2AF2, UTP15, SNAPC1, TBC1D3H, NUDT21,
GINS1, ZPR1, RPL14, PWP2, RPL10A, DDX10, CDCA8, RRM1, ISCU, CDK7, KARS1, RPL8, RPS9, MCM7, NIP7, UBTF, KIF18A, TUT1, RPS19, PRIM1, TONSL, POLR2B, POLR3H, TUBGCP2, TRNT1,
AURKB, RPS16, RPS13, DYNC1H1, PSMA2, SUPV3L1, TRMT112, EIF2B3, RPN1, NDC80, EIF3I, U2AF1, CIAO3, RPAIN, RPL9, EIF3A, MTREX, EIF4A1, RPS15A, CENPW, TAF6, SSU72, CFAP298, HSPA5, CHEK1,
SF3B4, GSPT1, RPL11, RPL32, LUC7L3, ALG2, CCT2, HNF1B, RFC3, SRP54, PSMC3, MYC, CDC27, RPS8, EIF3CL, RCC1, PSMB2, SF3B3, ATP2A2, POLR2A, SLC39A7, ARIH1, CDC5L, SUPT6H, LONP1,
POLD3, MIS18A, SRBD1, SNU13, PRMT1, SLU7, NSF, PPWD1, MAK16, NFS1, PABPN1, CDC7, GEMIN5, PRPF31, NUP43, SRSF1, LYRM4, TRAPPC1, SNRPB, SEC13, YRDC, PSMA7, NELFB, RFC2, RPS28,
TRAPPC4, GTF2B, RPL18A, CPSF1, HAUS5, EIF1AD, CHMP5, NCBP1, PRC1, EXOSC4, ACTL6A, IARS1, RABGGTA, ELP5, TANGO6, CPSF4, PSMD13, NOP58, RPL27, RACGAP1, QARS1, CARS1, HDAC3, SNRPD2, FCF1,
RPL5, MRPL21, TCP1, CDC20, INCENP, DYNC1I2, SNAPC2, CLTC, RPS24, WDR82, ELP3, BYSL, CRNKL1, PRPF38A, CIAO1, POLR1A, UBE2I, DHDDS, SF3A2, HNRNPC, PDRG1, CRCP, POLR2C, CENPN, TINF2,
RPL27A, MMS22L, CCND1, XRCC6, GPN2, KANSL3, SRSF3, WARS1, COPE, INTS3, SNRPG, MED4, COPS5, CHMP6, PRELID3B, YARS2, PRPF6, UPF2, VARS1, SRP72, CUL1, PRPF4, GTF2A2, PSMC6, KAT8,
TRRAP, THAP1, TRIAP1, ELP6, CLP1, NUP133, RPL35, CDK9, BUB1B, MCM5, PFDN2, ISY1, DUT, SUPT16H, NAA50, SMC4, SSRP1, ATP6V1G1, RPL7, PFDN6, MARS1, CHMP2A, SEC61A1, SNRNP70, RPS27A,
PSMD4, ERH, SNW1, PPP2R1A, SDE2, PSMC2, BORA, SGO1, NOL10, WNK1, LTO1, PSMD1, RUVBL2, GRPEL1, AIRIM, NUTF2, RPP21, POP5, ECT2, RPS17, ATP6V1E1, DCTN5, SEH1L, PPP1R2, CHD4,
RBM14, ABCE1, ALG1, HNRNPU, RPLP0, MDN1, MED17, TSR1, RPL37A, WDR75, NXF1, ILF2, VPS33A, SPC25, ATF4, LSM6, CENPK, RPL7A, RPL13, NACA, NOP2, COPS3, GRB2, NUS1, ACTR2,
ILF3, TOMM22, CAPZB, SENP6, DDX56, PRPF38B, PFDN1, TUBG1, URB1, MED26, RPAP1, DHX8, CHCHD4, EIF4A3, GINS4, MCM2, PSMB7, GTF2E1, POLR2D, LSM7, PAM16, USPL1, SNRNP27, WDR74, PTK2,
ANAPC1, NXT1, SNAPC3, RBM25, RPL31, HARS1, EEF1G, PMPCB, PSMC5, GINS3, BRF1, VPS28, RPL15, HSPD1, UPF1, POLR1B, SMG1, RPS18, TUBGCP5, RBBP5, SKA3, CHAF1A, TRAPPC8, DPH3, ELOB,
WDR7, H3C15, PHB2, RPP40, SF3B1, RBM8A, RAD21, KIF18B, RPS25, RPS3, CLNS1A, ITGAV, ARCN1, BCL2L1, SRP14, PTPN23, USP5, CCT8, PDCD11, BIRC5, DDX54, SAP30BP, TTC27, MTOR, TBCC,
CDT1, CENATAC, CNOT3, SUPT5H, ACTR10, TAF1C, CDC42, SLC7A6OS, NAE1, MIS18BP1, TMEM258, NUP85, GGPS1, CIAPIN1, IK, RAD51, METTL16, CMPK1, AFG3L2, PPP1R10, CHERP, MRPL33, TMED7, RPLP2, EIF2B2,
POLD1, GTF3A, UTP3, RPA3, TICRR, RPS14, SMG6, CDCA5, PHB1, PMF1, EEF1A1, PDAP1, PAXBP1, MED6, IMP3, RPL26, WDR5, RRP12, PSMD3, HSPE1, DCTN6, SPCS3, MED22, GPN3, EXOSC6,
RPS3A, PSMD11, CDC6, SAP18, TBCA, TUBA1C, RPL17, POLR3F, MRPL4, VHL, SCAP, NDUFAB1, COPZ1, DDX55, SRSF11, PMPCA, DHX15, SBNO1, SACM1L, EIF4G2, USP36, POLA2, SART1, EFL1, RPA2,
ZNHIT2, TTK, NRDE2, KRABD5, EMC3, RMP64, TOP3A, PPP1R11, SAE1, SNRPC, CSE1L, SPOUT1, SYF2, WBP11, COPG1, INTS5, SNAPC5, RBM17, CWC22, FOXD4, SMG5, PCID2, RPAP2, DNM2, VIRMA,
PRRC2A, AFG2B, MFAP1, RAE1, LSM8, NFYC, UBA3, CCNK, CDIPT, VPS13D, MVK, VPS18, ALG14, TAMM41, TNPO3, ANAPC4, PSMG3, BMS1, COPS4, POLR2G, RPS12, ATP6V1C1, TIPIN, EXOSC8, LSM4,
FBL, MARS2, PNPT1, NOP56, INTS9, CDC73, GTPBP4, PCBP1, ELP1, PSMC1, EIF3G, OIP5, UAP1, SEM1, PIK3C3, EIF2B1, TBCD, CTDP1, HAUS6, EFR3A, KTI12, EIF5A, PSMD2, SUGP1, YKT6,
UBAP1, TSEN2, WDR77, MTPAP, POLR2K, THOC7, HYOU1, CUL2, TPX2, RPTOR, HAUS8, EXOSC3, NMD3, GMPPB, LSM3, INTS1, TOMM40, PELP1, AURKA, DMAP1, TRAPPC11, SCFD1, NAA15, TBCB, ATP6V1H,
MRPL39, MRPL49, RPL23A, MCM4, RPL19, IARS2, CDC37, RPS2, ROMO1, CACTIN, NSA2, RPP30, CCT5, MRPL57, NUP214, ACTR6, TARDBP, NRF1, PHAX, PTCD3, PAF1, EPRS1, NOP16, TAF7, TIMM10,
GARS1, INTS4, NDOR1, NUBP2, EIF4E, PLA2G10, RPL36, ELL, RANGAP1, CDH2, BRD4, ZMAT5, SETD1A, RRN3, POLR2H, EIF3B, ACTB, PPP1R8, PFN1, MRPS21, GTF2E2, DDOST, TMA16, NDUFS5, MCM3AP,
BANF1, ATP5ME, NELFA, GTF2A1, SON, RAB6A, HNRNPM, TUBGCP3, SNRPD3, PSMB1, PPP1R7, RBAK-RBAKDN, SNF8, NOC4L, FBXO5, FNTB, SPCS2, RBM39, COX17, HEATR1, NVL, SNIP1, PSMD12, ELAC2, NCAPD3,
UBE2M, ATP5F1D, U2SURP, HMGCS1, ATP6V1D, WDR18, RPS15, SMNDC1, HNRNPH1, BRIX1, FAF2, CCDC86, POP1, CENPT, MRPL43, EIF3E, EIF2AK4, ABCF1, CTR9, RRP15, SYMPK, BANP, SDHD, CPSF2, RPL34,
ALDOA, GAPDH, UTP20, GPS1, AHCTF1, NUBP1, NAPA, POLR3D, POLR2F, RARS2, SF3B2, GNL2, RIOK2, VMA22, AKIRIN2, TERF2, EBNA1BP2, ZNF830, XRN2, CENPA, TOPBP1, PI4KA, PPP4C, PLRG1, DARS1,
EXOSC7, RSL1D1, LETM1, TAF2, MRPS24, TSG101, FARSA, KRI1, PRPF3, URM1, NOL6, LTV1, SRRM1, NIFK, STX5, SRSF10, TRAPPC5, SMC3, RIOK1, IMP4, SNUPN, ARFRP1, UQCRH, CSTF1, CSNK2B,
PPA1, NPLOC4, MAD2L2, GTF3C1, CCDC174, MED7, KIN, ATL2, PPP6C, EIF3D, RNF4, DDX24, TUBGCP4, PPAN, NOC3L, SF3A3, PYROXD1, WDR12, AMBRA1, BDP1, THOC1, IPO7, EIF3M, DHX33, PRORP,
TIMM13, RPS7, THG1L, NUP98, PSMG1, CHCHD1, DHPS, COPS8, URI1, GLE1, MRPL18, HJURP, GBF1, SASS6, COG3, IPO13, ST20-MTHFS, ARHGEF7, PCF11, RPL38, VARS2, EEF1B2, NOL8, EXOSC2, IFITM3,
EIF2B5, UFM1, FMC1-LUC7L2, PDCD2, RNPS1, UTP18, NUP88, TRMT5, TSEN54, NCAPD2, PNN, MRPL15, RBMXL1, CCNB1, ARPC4, CDC40, KCMF1, NOP14, YAE1, GOSR2, VPS37A, RNMT, NOP10, SDHB, COX7C,
MED18, CEP131, JAZF1, PTPA, HAUS4, CIAO2B, TICAM2, ZNF559, CNOT9, DDX18, PLK4, ATR, POLR3C, UFD1, ATP5F1C, NAT10, ISCA2, EWSR1, NMT1, RFT1, MPHOSPH10, NCKAP1, TIMM44, ORC6, SMN2,
USP8, RPLP1, CTU2, UBA2, MAD2L1, CPSF3, ZC3H8, COX5A, SART3, IFITM2, OR4F4, UBC, LSG1, BOP1, EIF2B4, GCN1, FIP1L1, TMX2, RPS23, NDUFB4, VPS41, MRPS6, RRS1, BCLAF1, RPSA,
TSPYL5, CCNH, DDX23, CYCS, ANKRD20A2P, WDR55, ATP5F1B, TTF2, NFYB, INTS7, ECD, TLN1, RBBP8, NOB1, RPP14, NELFCD, SRF, DCTN3, EP400, NRBP1, NDUFS1, RBM48, EFTUD2, UBE2N, PDE12,
PPP1R12A, MRPL34, RBBP6, SOD1, MRPL16, SARS2, SUMO2, WDR24, MVD, EXOSC5, DNAJC9, NDC1, TBL3, WDR3, NHLRC2, SKP1, LARS1, POLR1F, CHMP7, RPS5, FARS2, ATP5PB, TPR, TAF5, H2BC11,
ARMC7, ATP5MF, EIF3H, TTC1, NUP107, SUGT1, NUP205, NDUFB6, ZBTB11, H2BC13, RARS1, ELP2, PES1, MNAT1, MRPL41, SETD2, MRPL27, ZBTB35, RGPD6, PPY, IPO11, VAC14, VPS35, ESF1, KRTAP5-7,
ICE1, EMC7, ILK, MZT1, AQR, PRPF40A, DCTN2, WDR70, CSNK1A1, LCE1C, GET3, MRPL54, METAP2, YPEL5, WDHD1, POLR1H, CFLAR, KAT5, INTS8, NUP160, POLR3E, LSM5, PPP2CA, ESS2, DNAJA3,
ALG1L1P, POLD2, ATP5F1E, GJA3, THOC3, SNRNP48, GFM1, AQP7, DICER1, TFIP11, ZNF676, RIC1, FOXC2, PPIL2, NSMCE3, MED28, MEPCE, MED9, DHX16, CENPC, KNL1, NLE1, HIRA, KRR1, XPO5,
MCM6, UBE2L3, INS, UBR5, CPSF6, DOHH, TRMT10C, MAT2A, RBM19, HINFP, COX6C, TGS1, RBM28, NCAPG2, MRPS23, LRPPRC, UQCRFS1, SSBP1, ZNF492, KRTAP4-2, ACTR1A, CENPH, CDK11A, MRPL36, MRPL14,
SKIC8, SRCAP, SPDL1, GTF2F2, RPL7L1, ERCC2, MRPL28, HAUS3, CDK2, QRSL1, HGS, PPIL4, ZNG1B, SRP68, MRPS16, TRAIP, SDHA, WAC, NUP54, RFC5, SRP19, METAP1, MRPL17, DR1, TOMM20,
RTCB, RANBP2, RPN2, NPEPPS, METTL3, TAF8, ACTR8, LRRC37B, SEC16A, EIF3F, CSTF3, MRPS9, RTF2, ANAPC10, EIF4G1, MRPS11, KIF2C, XRN1, PPARGC1B, PRMT5, DENR, ACSL3, HECTD1, CRKL, KANSL1,
RAB7A, UQCRC2, MYBBP1A, VMA12, RPL29, TXNL4B, ZNF207, ZNF468, KANSL2, MRPS5, VPS29, TARS2, MFN2, UBA5, DCTN4, ELMO2, ZC3H18, GOLGA8K, WDR1, PSMD8, PELO, RFC4, TBC1D3B, PPIA, DSN1,
AGAP5, GLMN, SNRNP40, NCAPH2, PDCD7, THOC5, NPAT, REV3L, UBE2D3, HARS2, CENPE, NDUFS8, TACC3, EIF4B, TMED2, GLRX5, PPP1R15B, STX18, DDX51, SDHC, PDPK1, MRPL10, WDR33, NDUFA11, RAD51D,
TPT1, PSME1, POLRMT, PAK1IP1, DNM1L, RNF20, GTF3C6, MED21, MRPL38, EMC1, RPF2, GTF3C5, HMGN2, CUL3, RCL1, TUBA1B, DDX6, ACTR3, SNAPC4, PFDN5, CNN2, OR5K2, METTL14, EMC4, NDUFB3,
TSFM, MRPS26, CNIH4, POLR1E, DDX59, USP39, KDM2A, EIF1, TOE1, RAD9A, SIN3A, CTNNA1, ORC1, PIK3R4, PGD, OTOP1, GTF3C2, TBP, COX5B, SURF6, NUP62, OR7A17, HSPE1-MOB4, FAM25G, EXOC5,
NDUFA8, BCS1L, MOCS3, DDX20, SF3B6, RAC1, COPS2, MRPS28, COA7, EXOC3, NOL9, NDUFA2, INTS10, EEF2KMT, MMS19, ATP5F1A, PPIE, TUBGCP6, GMPS, DNAAF10, BIRC6, CCT7, NUMA1, KEAP1, AFG2A,
NUDC, MRPL13, NPB, PGAM1, HNRNPL, SEC61G, GFER, NDUFA9, KLC2, C9orf78, RPE, PSMG2, MRPS14, ANAPC5, UTP23, NDUFA6, MRPL45, CEBPZ, MRPL23, MRPL37, WWTR1, COQ4, ZNF317, CHMP1A, RPL41,
AAMP, FDXR, EPN3, RRP7A, MRPL53, CYC1, MRPL1, PGS1, SRP9, SLC35B1, METTL17, NUP153, PYM1, ZNF816-ZNF321P, MIS12, YY1, PAK2, DDX11, NUDT4, YEATS4, TXNRD1, DDX19A, ZNHIT6, ZNF253, FAM32A,
NDUFB10, DOLPP1, GAK, ANKS3, TDP2, MRPL51, SDC1, NCAPH, RRP1, EARS2, ADSL, NOL7, CCT6A, PTPN11, ZNF442, POP7, PTCD1, RPS27, POU5F1B, THAP12, MT2A, TUBB8, MRTO4, PRKRIP1, LAMTOR4,
LENG8, FNTA, MRPL2, GOLGA8N, SERBP1, FASTKD5, TP53RK, MBTPS1, MARK2, H2BC14, PPRC1, GOLGA6A, EIF3J, LAMTOR2, MCRS1, RPL6, GGTLC2, MRPL32, DDX42, CMTR1, CRIPTO, GRWD1, LARS2, VPS51, MTRNR2L1,
CEP192, CHORDC1, CYFIP1, MRPL9, SETD5, RPAP3, ASNS, ATP5PO, CFDP1, TAF1B, NUDCD3, SLC35G6, RPL30, SPDYE1, PPP1CB, DDX27, NBPF3, CDC25B, ARPC2, CADM4, MCM3, RSRC2, ANKRD11, 729574, PPP1CA,
SRPRB, MRPL40, PREB, CINP, MRPS12, ARGLU1, ACIN1, ACOT12, TTI1, C19orf53, NOPCHAP1, TNNT2, RNF40, NOM1, MTG2, MRPL12, ZNF284, LINC03124, ZCRB1, TERF1, AGAP6, STK11, COX15, RBBP4, CDC26,
AHCY, ELOA3BP, NOP53, MRPS18B, COX4I1, PKMYT1, ANKS6, EXOSC9, NHP2, HAMP, MRPL55, KRT10, HMGB1, SDAD1, CTBP2, TUBA1A, RTEL1, WDR26, DDX21, SEPSECS, EXOSC10, RAD17, FIG4, MRPL20, ZBTB7A,
UFL1, CAND1, HMGCR, ARPC3, TUBB4B, RNF14, HSD17B12, INTS12, CTNNBL1, OSBP, TRIT1, PSMC4, DHX30, RHOQ, MLST8, XRCC3, KPNA6, BAP1, PTPMT1, DPY19L2, INTS15, MRPL22, DDX46, WBP1L, ZSCAN20,
MRPS31, DHX9, MRPS25, EXOC8, UTP11, MRPS34, UBA52, SRFBP1, EXOC4, NDUFB8, STON1-GTF2A1L, ZNF407, TTC4, TIMM23, CXCL14, GPX4, RPF1, FAM86B1, RCC1L, ATP6V0D1, SLC25A10, PWP1, CHMP3, C1QBP, MIOS,
DLD, YEATS2, MRPS22, ELOC, AURKAIP1, COQ2, GTF2H1, H2AC20, MRPL35, TRIM49C, OR1D2, DIS3, CRLS1, EIF6, SRRT, BRCA1, COA6, ITGB5, DAP3, DDX5, DNAJC11, RBX1, STRIP1, PPA2, GNL3,
CFD, GRSF1, GTF2H4, FERMT2, FOXD4L6, TMEM127, MED27, UQCRC1, KCTD10, TBCE, NUP155, CNEP1R1, INTS14, PRPF18, PDE4DIP, PGM3, CPNE7, CLK2, CCDC59, ZNF254, TBL1XR1, COG8, CEP152, NUCB1, MOG,
FXN, PRKRA, EXOC2, TSEN34, LIMS1, SH3BGRL3, BTBD9, TEAD1, INTS13, SLC39A5, PCDHA4, SFSWAP, STIL, SPDYE2, FAM133B, SHQ1, KRT17, LAMTOR1, H2AC4, PTBP1, RNF8, XRCC5, SRRM2, PPIL1, TCOF1,
BUB1, CTNNB1, NUCLEOLIN, DHX36, NOS1AP, IER3, MYO1H, CEP85, DLST, DRAP1, COXFA4, TFAM, ETFB, NARS2, LRRC37A3, IFT70A, TOP1, SOCS3, NPIPA5, ATRIP, TMEM242, LIN52, PPIH, OR1J1, SLBP,
PIP5K1A, MRPS7, AAAS, ATP5PF, SMARCB1, CHMP4B, WDR83OS, TELO2, PHF12, PC, NSMCE1, DYNLL1, TPRKB, ASH1L, DBF4, ZNF425, ZNG1C, ZNF217, SAMD4B, NELFE, GABPA, CTU1, FBLIM1, TEPSIN, NOL11,
SLC25A3, ARGFX, TEAD3, RRP36, RBM42, MRPS10, MPP3, UQCRB, ANAPC13, FDPS, NOL12, COG4, ERCC3, GSTT2B, ANKRD36, RASA4, YBX1, DCLRE1B, CDAN1, MINDY2, BARD1, H2BC4, OSTC, HYPK, RNF5,
OR1E2, H2AC13, HOXC10, CD2BP2, ABHD11, KCNA10, NUP58, SEC61B, GALP, WTAP, WDR46, SMG7, PRAMEF6, CHCHD2, RPL17-C18orf32, HS6ST1, NDUFB9, MPV17L2, RTRAF, H3-3B, GTF3C4, RTTN, TAF10, OPA1, KLHL11,
PFDN4, SMARCA4, PTPRU, SREK1, CSNK2A3, LIAS, RRP9, SPRR2G, RPL36AL, HOXA3, YME1L1, OGFOD1, ANAPC15, ZFP90, EEFSEC, LRWD1, NDUFB7, MED20, TGFBRAP1, GLTPD2, ARID1A, PRAMEF17, SMC6, TULP1, EXOC1,
NPM1, NOC2L, TSC22D2, GEMIN4, NSL1, USP37, PIGB, TADA2A, WDR59, ZNF629, ARID3A, ERAL1, REXO2, PET117, TFB2M, RGP1, TIGD1, USP10, OR4C6, DHFR, TPP2, ADNP, PNISR, STEAP2, DMRTA2,
RPS10, NDE1, TRUB2, CHGA, POTEG, CTDSPL2, RPS21, ARL4D, GET1, MRPS27, PCYT1A, OR10C1, KIF20A, MRPL19, RUMY2, ONECUT2, OR2T5, SRSF6, CTC1, KRT6A, SOX15, DNAJC19, FDX1, NDUFA10, TRIP6,
DNAJC8, OGFR, SLC30A9, GOLGA6L6, OGDH, ASB4, PDS5A, LAMTOR3, TIMCC, BRPF1, CHTOP, TOR2A, IMPDH2, MTERF3, FPGS, COX10, SLC22A17, WASHC3, RAB11FIP4, GEMIN7, TUBB1, JTB, VMP1, TM2D2, CWC25,
ERBB3, DDX19B, EDC4, SMARCE1, COA5, ZMIZ1, NBEAL1, KMT2A, SAP130, H2BC6, GMNN, CEP43, PRODH2, PTMA, ELP4, BCAN, TMEM184A, KDM4A, GEMIN6, AMY2A, NAA35, CERS2, SGPP1, TEX10, H3C13,
NAF1, CAMLG, ZBTB17, PARD6B, ALX3, LSM11, MGAT1, C8orf44, H2BC18, SLC7A8, CYP2A13, SUPT4H1, SLC1A5, CCDC78, GATB, NR2C2AP, TIMM9, PSG8, LYPD2, MST1, VPS72, MTRNR2L8, NPIPA1, DXO, MED31,
TM2D3, H3-5, ITGB7, SPATA31A6, HAPSTR1, TRIP12, LRRC57, CCDC9, BHMT2, PNO1, DPH6, YTHDC1, EIF2S2, GTF2H2C, INO80, CDK12, LCMT1, IYD, SLC4A5, SLC25A25, IFNLR1, OR2T33, SPTLC1, MACIR, FOXL2,
PABPC1, LSM12, GFPT1, PRMT7, KBTBD2, DDX28, CHLSN, C3orf38, TAF1D, MRM2, EAPP, ADAM11, ZNF335, HAUS2, TUBB3, TEN1, RNF168, STIMATE-MUSTN1, AASDHPPT, SDHAF1, GNB1L, MSTO1, AGBL4, MRPL24, DPM2,
NDUFAF3, FNBP4, TUFM, ARRB1, DLG1, NGDN, HLA-C, ERBB2, MEAK7, BCL9L, NDUFS2, ICE2, STAT5A, MRPL52, SPATA31G1, CTDNEP1, MRPL50, SLF2, OXA1L, SUDS3, OR6F1, KCNC3, MATR3, ZNF574, PRP4K,
PNKP, UQCRQ, ZRANB2, GTF3C3, MRPL44, NEURL1B, GADD45GIP1, BAK1, OR7A10, OR4A47, GSTM4, RFWD3, NDUFB2, OR2M3, EDAR, PGPEP1, MMP17, TNPO1, BCAR1, PKN2, DIMT1, ATP5MG, COL11A2, SYT1, IRF2BP2,
RFC1, JMJD6, KLHL7, SLC38A7, TMED8, MRPS18A, STRAP, ZNF133, CACNB3, TFDP1, RAC3, ATXN10, EIF5B
